# alvespimycin-1213

Organism: Homo sapiens
Source: Harmonizome dataset CMAP Signatures of Differentially Expressed Genes for Small Molecules
Set type: small molecule perturbation
Association: gene-small molecule associations by differential expression of gene following small molecule perturbation
Measurement: gene expression by microarray

Increased expression (98):
ABCC3, AHSA1, AIM2, ALDH3B1, ALDOB, BAG3, BMP15, CACNG4, CACYBP, CCL13, CCN2, CCNT2, CD53, CD58, CFAP410, CHN2, CHORDC1, CLU, CPEB1, CYTH1, DIDO1, DNAJA1, DNAJB1, DOCK10, DUSP1,
ECE1, EIF2S2, ESRRG, FAM204A, FKBP4, FOXC1, FXR1, GABARAPL1, GABBR2, GAL3ST4, H2BC11, HERC3, HPS1, HPS4, HSPA1A, HSPA4L, HSPA6, HSPB1, HSPH1, ICA1, IL7R, ING4, INO80B, KANSL1L, KCNJ8,
KIF1A, KLHL36, LRFN3, LYZ, MED25, MMP16, MSL3, MUC5B, NGLY1, NR4A2, OGA, OXTR, P4HA2, PAPPA2, PBX1, PCIF1, PDE8B, PDGFB, PDZD2, PNMA8A, POU2F3, PPARA, PPID, PRKCA, PRUNE2,
PTGES, PTN, RGS4, RNPEPL1, RPA4, S1PR1, SCD, SERPINH1, SLC19A1, SLC45A2, SMARCD3, STIP1, SWAP70, TBCD, TFAP4, TM4SF1, TMEFF1, TNN, TRIM2, UNC119, USP19, WHRN, ZNF7

Decreased expression (100):
- AGBL5 (AGBL carboxypeptidase 5)
- ANKRD36B (ankyrin repeat domain 36B)
- ANXA2P3 (annexin A2 pseudogene 3)
- ARHGAP12 (Rho GTPase activating protein 12)
- ARHGAP19 (Rho GTPase activating protein 19)
- ARHGEF5 (Rho guanine nucleotide exchange factor 5)
- BCL2L13 (BCL2 like 13)
- BMP2 (bone morphogenetic protein 2)
- C21orf91 (chromosome 21 open reading frame 91)
- CBX7 (chromobox 7)
- CCL20 (C-C motif chemokine ligand 20)
- CCNE1 (cyclin E1)
- CCNE2 (cyclin E2)
- CD2AP (CD2 associated protein)
- CDKN1A (cyclin dependent kinase inhibitor 1A)
- CEMIP2 (cell migration inducing hyaluronidase 2)
- CFAP44 (cilia and flagella associated protein 44)
- CHAC1 (ChaC glutathione specific gamma-glutamylcyclotransferase 1)
- CHML (CHM like Rab escort protein)
- COPS7B (COP9 signalosome subunit 7B)
- CSTF3 (cleavage stimulation factor subunit 3)
- DDIT4 (DNA damage inducible transcript 4)
- DHX38 (DEAH-box helicase 38)
- DNAAF11 (dynein axonemal assembly factor 11)
- DPY19L2P2 (DPY19L2 pseudogene 2)
- E2F8 (E2F transcription factor 8)
- ENDOG (endonuclease G)
- EPN3 (epsin 3)
- EXOC3 (exocyst complex component 3)
- FANCF (FA complementation group F)
- FCHSD2 (FCH and double SH3 domains 2)
- FOXD1 (forkhead box D1)
- FXR2 (FMR1 autosomal homolog 2)
- GABBR1 (gamma-aminobutyric acid type B receptor subunit 1)
- GRWD1 (glutamate rich WD repeat containing 1)
- HDAC4 (histone deacetylase 4)
- HIVEP1 (HIVEP zinc finger 1)
- ID1 (inhibitor of DNA binding 1)
- IER2 (immediate early response 2)
- IFNAR1 (interferon alpha and beta receptor subunit 1)
- LYPD1 (LY6/PLAUR domain containing 1)
- MAGEF1 (MAGE family member F1)
- MAGEH1 (MAGE family member H1)
- MAP6D1 (MAP6 domain containing 1)
- METTL2B (methyltransferase 2B, tRNA N3-cytidine)
- MIS12 (MIS12 kinetochore complex component)
- MPP3 (MAGUK p55 scaffold protein 3)
- MT1H (metallothionein 1H)
- MUTYH (mutY DNA glycosylase)
- NEU1 (neuraminidase 1)
- NRSN2 (neurensin 2)
- NT5DC3 (5'-nucleotidase domain containing 3)
- PACSIN3 (protein kinase C and casein kinase substrate in neurons 3)
- PAGR1 (PAXIP1 associated glutamate rich protein 1)
- PAQR4 (progestin and adipoQ receptor family member 4)
- PARP16 (poly(ADP-ribose) polymerase family member 16)
- PCF11 (PCF11 cleavage and polyadenylation factor subunit)
- PCOTH (prostate and testis expressed opposite C1QTNF9B and MIPEP)
- PEX13 (peroxisomal biogenesis factor 13)
- PIGL (phosphatidylinositol glycan anchor biosynthesis class L)
- PPP1R13L (protein phosphatase 1 regulatory subunit 13 like)
- RAD9A (RAD9 checkpoint clamp component A)
- RASSF1 (Ras association domain family member 1)
- RBM15 (RNA binding motif protein 15)
- RGS20 (regulator of G protein signaling 20)
- RIPK1 (receptor interacting serine/threonine kinase 1)
- SCML2 (Scm polycomb group protein like 2)
- SDAD1 (SDA1 domain containing 1)
- SLC22A4 (solute carrier family 22 member 4)
- SLC25A22 (solute carrier family 25 member 22)
- SMPDL3B (sphingomyelin phosphodiesterase acid like 3B)
- SNPH (syntaphilin)
- SRGAP2 (SLIT-ROBO Rho GTPase activating protein 2)
- STX1A (syntaxin 1A)
- SUN2 (Sad1 and UNC84 domain containing 2)
- SUZ12P1 (SUZ12 pseudogene 1)
- TICAM1 (TIR domain containing adaptor molecule 1)
- TIPARP (TCDD inducible poly(ADP-ribose) polymerase)
- TMEM156 (transmembrane protein 156)
- TOE1 (target of EGR1, exonuclease)
- TRAPPC11 (trafficking protein particle complex subunit 11)
- TROAP (trophinin associated protein)
- TTC23 (tetratricopeptide repeat domain 23)
- TTF2 (transcription termination factor 2)
- UBXN8 (UBX domain protein 8)
- USP27X (ubiquitin specific peptidase 27 X-linked)
- USP32 (ubiquitin specific peptidase 32)
- VASP (vasodilator stimulated phosphoprotein)
- VPS54 (VPS54 subunit of GARP complex)
- VSIG10 (V-set and immunoglobulin domain containing 10)
- ZNF107 (zinc finger protein 107)
- ZNF177 (zinc finger protein 177)
- ZNF200 (zinc finger protein 200)
- ZNF304 (zinc finger protein 304)
- ZNF324 (zinc finger protein 324)
- ZNF408 (zinc finger protein 408)
- ZNF552 (zinc finger protein 552)
- ZNF629 (zinc finger protein 629)
- ZNF675 (zinc finger protein 675)
- ZNF84 (zinc finger protein 84)
